Set: MCF7 EED226 10UM 24H
Species: Homo sapiens
Database: Enrichr library Sciplex Drug Perturbation Signatures 2025
Set type: genes differentially expressed after treatment with a drug or compound
Resource: https://jaspar.elixir.no/

Up-regulated or higher (500):
CDYL2, CNIH1, USP36, CTNND2, POTEF, MLLT10, TMEM214, SLC7A5, PPIB, BASP1, CUX1, GRB2, SFMBT2, RAB40C, SUGP2, MRPS18B, LMNB2, NAV1, ASPH, SRGAP1, SCAPER, RAD23B, SUMF1, CELF1, VPS72,
PRC1, SLC7A2, TJP2, CNNM4, RPS29, AP3B1, TRPS1, NFATC2, PACS1, SCD, TIAM2, ANKRD27, MTSS1, EEF1A2, ITGA2, CAPNS1, DOCK4, PRSS23, SMURF1, MAD1L1, PMEPA1, FARP1, SDC4, PIP5K1A, RPS15,
GABPB1, UBTF, CD9, PCLO, RNF115, AHCYL1, SRBD1, IFI27, MARK3, RPL32, SUCO, NEK7, RSL24D1, ATXN7L1, RPL13A, IRF2BPL, KTN1, PTMS, NCKAP5, MAP3K3, CLDN4, KMT5B, LEMD2, RPN2, CCSER1,
RPLP1, EEF2, SHROOM2, VEZF1, PARD3, USP34, PRDM2, CHSY1, TUSC3, MAP7, SOD2, MUSK, LIN7A, CTSD, TMEM258, TUBA1A, FOSL2, COX6C, TOP6BL, ATP2B1, RPL19, RPL15, OGFR, WDR44, RPLP0,
SH3BP5, SERP1, DCTN2, MAST4, TFF3, LAMP1, SERF2, PPP1R9A, RPS18, TUBB, TMSB10, RPL18A, METTL6, ACSL3, EFR3A, ASS1, ARL15, CENPB, CREBBP, AFTPH, MTPN, TRIO, GLCE, ZFP36L2, MED13L,
ARPP19, RPL28, TASOR2, FAM168A, TNFRSF11B, TAOK1, APOD, KRT8, LRMDA, N4BP1, RPS17, SYT12, ERC1, IGFBP5, ZKSCAN1, PARP14, SAMD12, GAB2, PRKCA, AK1, SLC6A14, HS6ST3, TFDP2, DTNB, BBX,
TRIM56, PLEKHA6, GOLM2, OSBPL8, SLCO3A1, EIF5B, SIDT1, PAPSS2, RORA, RACK1, GALNT3, PGR, PXDN, LMNA, DSG2, B4GALT1, TESK2, DDX56, RPS2, TBL1X, OCIAD1, ANKRD13D, R3HCC1L, VAPB, MBTPS2,
FOXK1, MAP3K20, KLF7, RPS11, RPL10A, RPL29, PTPN3, SYNE2, RPS27, DMXL2, TACC2, MKNK1, CCNI, CLNS1A, RTN4, ACADVL, SLC4A7, ADGRG6, RPS23, PDIA4, SLC39A9, CD151, EXT1, TLK1, GTF2IRD1,
CA2, PPP2R2A, GNPTAB, KLF6, DHX36, PUM1, ERG28, ARFGEF2, PDLIM5, CEP128, HBS1L, PHPT1, IFI6, STAT1, ATP5MC2, CALR, CST3, ALDH6A1, GDNF, NHS, KDM5A, MDM4, RPS27L, RABGAP1L, MARF1,
FGF12, ITM2B, SVIL, TMEM164, CADM1, RPL23A, TRAPPC9, PDIA6, FOXP1, AK4, CLDN3, NDUFS6, POLR2A, SPDEF, LYPD6B, APBB2, TRMT112, KRT80, ZCCHC7, TNRC6B, DCAF7, ERBB3, TBC1D8, LARP4B, ASAP2,
NEDD9, CPE, SLC16A7, SPPL3, SULF2, KAZN, MADD, ACTR3, SPTLC2, NPNT, RDX, HSPA5, CANX, DOCK6, SGMS1, HELZ2, MDH2, PIK3CB, RPS19, RPS28, WDPCP, ELF2, SERPINA3, FBXO11, CD81,
DOCK7, GPC6, RPS9, RHOBTB3, PTPRF, ZCCHC14, TCFL5, COX7A2, YWHAZ, TSC22D1, RAB22A, CALCR, XIAP, RPL37, RNF213, CUEDC1, RPL30, SPAG9, RO60, TAB2, CD59, MBNL1, RPS14, KDM3A, DLG1,
DNAJC6, CLSTN2, TNRC6C, RPS21, NAV2, ITSN1, GALNT6, CNOT4, UBE4A, MTMR14, EPB41L1, ESYT1, ERC2, AHNAK, LGALS3BP, PMP22, S100A10, KDM5B, NOTCH2, EEIG2, COL4A5, PPM1K, ARHGEF4, TMEM150C, MCC,
MYO10, PRLR, AHCYL2, ERRFI1, SLC9A8, GSK3B, NCOA1, MYCBP2, MYH14, CCT4, HIPK2, PDLIM7, TBC1D5, STX16, ECE1, H3-3B, CALU, DPYD, PLA2G12A, MKLN1, TMEM87A, INO80, BTRC, ATL3, COX5B,
RASSF8, NUP160, ACTG1, RAB10, CARMIL1, AKAP1, RPL5, CEMIP2, POGZ, NCOA2, PDIA3, PDLIM1, RPS3, FN1, PLXDC2, UBE2E2, SAMD9, SNX8, RPL7, RPS16, MXI1, H1-10, CCNYL1, SDK1, CREB1,
ABCA5, HACD3, IMMP2L, TASP1, RPL18, BICD1, MYH9, MLXIP, NUCKS1, GALNT10, ZNF644, GREB1, SPTBN1, UBL4A, PCED1B, DENND6B, SEC14L1, MYO1E, MYO16, EIF3B, ACTN1, FERMT2, RPL39, FAM20B, MAML3,
HADHA, HMCN1, ATP6V0B, AFF4, FNDC3B, ATP9A, ANKRD28, LGALS3, CSTB, PRR14L, TRAF3, ITPKC, OGA, HACD2, RPL37A, CREB3L2, DST, MBTD1, THBS1, KYNU, MTOR, RPL12, MRPL13, TFF1, HSP90B1,
MRS2, HSF1, DDI2, HECW2, SPATA20, MED13, RPL7A, PHF21A, BCAS1, FANCC, FBXW11, ALDH3A2, EPHA4, MGST1, NR3C1, ARID4B, PTTG1IP, KRT19, IFITM3, AGR2, SMG1, EXOC6B, S100A11, NBEA, CYP1B1,
SYTL2, IRS2, KMT2E, BMP7, RANBP2, GABPB2, LNPEP, EIF2AK3, ELL, ITGB4, TENM3, RDH11, USP15, OSBPL2, RPS5, SGCG, RPRD1A, SERINC5, PRKCSH, MEGF9, PDCD4, TMTC2, TPM4, PROC, JARID2,
ADNP, RPL27, PPDPF, TMBIM4, LPP, RPL3, KIF1B, CATSPER2, ATP2A2, HSPB1, SH3D19, TBC1D16, FLNA, GRINA, SELENOI, SIPA1L1, PPCDC, PARN, SOS1, CPT1A, MYO9A, COL5A1, OAS3, RERG, AHNAK2

Down-regulated or lower (496):
ABAT, ABCC5, ACACA, ACO2, ADAMTS19, ADCY1, ADIPOR2, AFG2A, AKT1, ANAPC5, ANKRD11, ANKRD52, ANP32B, ANXA4, AOPEP, APPBP2, ARFGEF1, ARHGAP11A, ARHGAP24, ARHGAP35, ARID1A, ARID2, ASCC2, ASH1L, ASTN2,
ATAD2, ATF7IP2, ATG2B, ATIC, ATOSA, ATP5F1B, ATP8B1, ATXN2, AURKAIP1, BCAS3, BCAS4, BCL7C, BCLAF1, BIRC6, BLTP3B, BOD1L1, BRCA2, BRIP1, BRWD1, BTBD7, CABIN1, CAMKMT, CAMLG, CAPZA1, CBFB,
CBR4, CBX5, CCDC170, CCND1, CCNT2, CDC27, CDC42BPA, CDK13, CDKAL1, CDYL, CELSR1, CELSR2, CENPF, CENPN, CENPP, CEP350, CFDP1, CHD6, CHD8, CHD9, CHEK2, CHLSN, CIAO1, CKAP5, CLIP1,
CLTC, CNKSR3, COP1, COPB1, COX8A, CPSF3, CRADD, CSAD, CSDE1, CSNK1A1, CSNK1G2, CXXC5, DAG1, DCAF10, DCDC2, DCP2, DCPH1, DDX46, DDX5, DDX6, DEPDC5, DHCR24, DKK1, DLC1, DNAJC5,
DNASE1, DOCK1, DOCK5, DOCK8, DRAM1, DROSHA, EAPP, ECPAS, EDRF1, EEIG1, EIF3D, EIF3H, EIF4G1, EIF4G2, EIF4G3, ELOF1, ELP2, ENO1, EPHA6, EPS15L1, ERBB4, ERH, ERMP1, ESR1, ESYT2,
EVI5, EVL, EXOC3, EXOC5, EXOC7, FBXL17, FBXL19, FBXL20, FBXL5, FDPS, FGD4, FGF13, FKBP4, FLNB, FMN1, FNBP1, FOXA1, FREM2, FUT8, FZR1, GALNTL6, GAPDH, GAPVD1, GATA3, GDI2,
GEMIN5, GFRA1, GIPC1, GNA14, GNAQ, GOLGA2, GON4L, GPATCH2, GPR137C, GPRC5A, GRHL2, GSPT1, GTF2I, H2AC6, H4C3, HAUS1, HDGFL3, HEATR1, HECTD1, HELZ, HERC2, HIBADH, HIBCH, HIP1, HIPK1,
HMGB1, HMGN1, HNRNPA2B1, HNRNPR, HP1BP3, HSP90AA1, HSPD1, HUWE1, IBTK, ICE1, IGF1R, IGFBP4, ILRUN, INVS, IPO11, JAK2, JMY, KDM3B, KDM4B, KDM4C, KIAA1671, KIAA1958, KIF21A, KIF2A, KNL1,
KRT18, LANCL2, LARGE1, LDLR, LONRF2, LRBA, LRP10, LRP1B, LYPLA1, MACF1, MAGI3, MALRD1, MAN1A1, MAP3K1, MAP3K7, MAPK14, MAPK9, MAPKAP1, MARVELD2, MAST2, MBOAT1, MCCC1, MCCC2, MGRN1, MKI67,
MMADHC, MOB1B, MOGS, MPHOSPH9, MPP7, MREG, MRTFA, MSH3, MSI2, MTCL2, MTHFD1, MTREX, MYBL1, MYO5A, MYO6, MZT2A, N4BP3, NAA25, NAT8, NCAM2, NCAPG2, NCOA3, NCOA6, NCOR2, NECTIN2,
NFATC2IP, NFIB, NINJ1, NMD3, NOL11, NPAS3, NPM1, NR2F2, NR6A1, NRCAM, NRDC, NSD1, NSMCE2, NT5C2, NTMT1, NTN1, NUDT3, NUP155, NXNL2, P4HB, PABPC1, PAFAH1B1, PAPOLA, PARD6B, PATJ,
PAXIP1, PBX3, PCMT1, PDSS2, PEBP1, PER2, PFN1, PGCKA1, PHC3, PHIP, PHTF1, PITPNC1, PKM, PKP4, PLEKHA7, PNKP, PPFIA1, PPIA, PPM1D, PPP1R12A, PPP1R13B, PPP3CA, PPP6R2, PRAG1, PRDX1,
PREX1, PRKAR1B, PRKCE, PRKDC, PSMA7, PSMD14, PSMD4, PSMD6, PTCD3, PTDSS1, PTEN, PTGES2, PTPN11, PTPRA, PTPRG, RAB30, RABEP1, RABEP2, RAI1, RALGPS2, RASAL2, RBL2, RBM10, RBM39, RERE,
RESF1, REV3L, RFWD3, RFX7, RGS6, RHBDD2, RHPN2, RMND1, RMND5B, RNASE1, RNASE3, RNF168, RNF216, RNF24, RNGTT, RPRD2, RPS6KB1, RSF1, RYK, SACK1B, SAMD1, SAPCD2, SCAF1, SCAF11, SCFD1,
SCUBE2, SEMA3C, SEPTIN9, SETD2, SF3B3, SGPP1, SHARPIN, SKA2, SLC12A2, SLC16A6, SLC19A1, SLC24A3, SLC25A1, SLC35E3, SLC38A1, SLC38A2, SLC39A11, SLC44A1, SLC4A10, SLC6A4, SLC6A6, SLF2, SLMAP, SMARCC1, SMC1A,
SMC4, SMIM14, SMURF2, SMYD3, SNED1, SNX24, SNX27, SON, SORT1, SPATS2, SPIDR, SPIRE1, SPNS1, SPTLC1, SPTSSB, SQLE, SREBF1, SRRM2, STARD10, STARD13, STAU1, STC2, STK24, STK38, STMN1,
STOX2, STRN3, SUCLG2, SYTL4, TAC4, TAOK3, TAX1BP1, TBC1D9, TBCA, TCF12, TEAD1, TET2, THOC2, THRB, THSD4, TIAL1, TMCC1, TMED3, TMED8, TMEM178B, TMEM64, TNK2, TOGARAM1, TOM1L2, TOP1,
TOPORS, TPD52L1, TPI1, TPM3, TPT1, TRAFD1, TRIM33, TRIM37, TRIP11, TRMT2B, TSEN2, TTC19, TTC39A, TTF2, TTLL10, TUBD1, TUBGCP2, TUFM, TXN2, UACA, UBA2, UBE2D2, UBE2R2, UBN2, UBP1,
UBR5, UBXN4, UGCG, UGDH, UGGT1, UGGT2, UNK, USP14, USP32, USP39, USP48, VAV3, VCPIP1, VDAC2, VMP1, VPS13A, VPS13B, VSIG10, WAPL, WDHD1, WWC1, WWC2, WWOX, WWP1, WWTR1,
XBP1, XPO5, XRCC4, XRCC5, YAP1, YWHAB, YWHAE, ZC3H4, ZC3HC1, ZFHX3, ZFR, ZMYND11, ZMYND8, ZNF124, ZNF148, ZNF254, ZNF609, ZNF638, ZNRF1, ZNRF3, ZRANB3
